Organism: Homo sapiens
Source: Harmonizome dataset Tahoe Therapeutics Tahoe 100M Perturbation Atlas
Set type: drug perturbation
Association: gene-drug perturbation associations by differential expression of gene following drug perturbation
Measurement: gene expression by RNA-seq

Increased expression (100):
FTH1, HIVEP2, CRIM1, FNDC3B, PRRC2C, RICTOR, NAMPT, VEGFA, RNF145, COPA, HELZ, ZSWIM6, FAT1, SUCO, SMAD3, ANKRD28, PCBP2, PPP1R15A, TPR, CD109, EEF2, WAC, ERO1A, FAM13A, MBNL1,
EXT1, NPM1, ATP2B1, RBPJ, MAP4K4, KMT2E, HSP90AB1, SEC23A, TXNIP, PABPC1, KMT2C, FLNA, ARIH1, RB1CC1, AKAP9, UBR5, GOLGA4, NUP58, SSBP2, CXCL8, RBM39, SIK3, CNOT1, TPM3, UBA6,
MAPKAPK2, OGA, GPRC5A, PTK2, KDM2A, NDRG1, APLP2, SUPT5H, COG5, DHX15, RFX2, BIRC6, YBX3, DSCAM, ZC3H11A, SF3B1, CDC73, CTBP2, FNDC3A, TENT2, CTNNB1, SPTBN1, EZR, SOD2, ASAP1,
FOS, CD44, CCNL1, NR3C1, HNRNPH1, FHIP1A, ANKRD17, INSIG2, HUWE1, MYH9, RAB8B, SMG7, ZNF292, SREK1, DYRK1A, RERE, PSME4, PUM2, GALNT2, GPATCH2L, ARHGEF12, TIPARP, SEPTIN9, PLOD2, TFG

Decreased expression (100):
- NRG1 (neuregulin 1)
- CYP1B1 (cytochrome P450 family 1 subfamily B member 1)
- HMGA2 (high mobility group AT-hook 2)
- FN1 (fibronectin 1)
- PTMA (prothymosin alpha)
- SQSTM1 (sequestosome 1)
- HSPA5 (heat shock protein family A (Hsp70) member 5)
- GAPDH (glyceraldehyde-3-phosphate dehydrogenase)
- ITGA1 (integrin subunit alpha 1)
- HSP90B1 (heat shock protein 90 beta family member 1)
- PTGS2 (prostaglandin-endoperoxide synthase 2)
- TMSB10 (thymosin beta 10)
- HLA-B (major histocompatibility complex, class I, B)
- S100A6 (S100 calcium binding protein A6)
- FTL (ferritin light chain)
- IFI27 (interferon alpha inducible protein 27)
- SOX4 (SRY-box transcription factor 4)
- HSP90AA1 (heat shock protein 90 alpha family class A member 1)
- SYT1 (synaptotagmin 1)
- TPT1 (tumor protein, translationally-controlled 1)
- VCL (vinculin)
- TMSB4X (thymosin beta 4 X-linked)
- SLC5A3 (solute carrier family 5 member 3)
- RAI14 (retinoic acid induced 14)
- ACTG1 (actin gamma 1)
- ITGA2 (integrin subunit alpha 2)
- ATP1B1 (ATPase Na+/K+ transporting subunit beta 1)
- RPL35A (ribosomal protein L35a)
- IER3 (immediate early response 3)
- DCBLD2 (discoidin, CUB and LCCL domain containing 2)
- VIM (vimentin)
- LIMCH1 (LIM and calponin homology domains 1)
- PLIN2 (perilipin 2)
- IFI16 (interferon gamma inducible protein 16)
- IRF2BP2 (interferon regulatory factor 2 binding protein 2)
- TMEM156 (transmembrane protein 156)
- SERPINE2 (serpin family E member 2)
- SCD (stearoyl-CoA desaturase)
- SFRP1 (secreted frizzled related protein 1)
- CANX (calnexin)
- IFI6 (interferon alpha inducible protein 6)
- APBB2 (amyloid beta precursor protein binding family B member 2)
- MT2A (metallothionein 2A)
- RPS24 (ribosomal protein S24)
- S100A10 (S100 calcium binding protein A10)
- ZFP36L1 (ZFP36 like 1 zinc finger CCCH-type)
- KLHL5 (kelch like family member 5)
- H1-0 (H1.0 linker histone)
- KCNQ5 (potassium voltage-gated channel subfamily Q member 5)
- TM4SF1 (transmembrane 4 L six family member 1)
- AHNAK (AHNAK nucleoprotein)
- DNAH5 (dynein axonemal heavy chain 5)
- RPS21 (ribosomal protein S21)
- S100A9 (S100 calcium binding protein A9)
- P4HA2 (prolyl 4-hydroxylase subunit alpha 2)
- RPL38 (ribosomal protein L38)
- EFNA5 (ephrin A5)
- TAS2R14 (taste 2 receptor member 14)
- SLC35F3 (solute carrier family 35 member F3)
- TENM4 (teneurin transmembrane protein 4)
- TGFA (transforming growth factor alpha)
- IGFBP5 (insulin like growth factor binding protein 5)
- ZMYND8 (zinc finger MYND-type containing 8)
- HLA-A (major histocompatibility complex, class I, A)
- BZW1 (basic leucine zipper and W2 domains 1)
- PALLD (palladin, cytoskeletal associated protein)
- ENO1 (enolase 1)
- RPS8 (ribosomal protein S8)
- TFPI2 (tissue factor pathway inhibitor 2)
- ETV1 (ETS variant transcription factor 1)
- MRPS6 (mitochondrial ribosomal protein S6)
- GNAS (GNAS complex locus)
- B2M (beta-2-microglobulin)
- TMEM165 (transmembrane protein 165)
- MAML2 (mastermind like transcriptional coactivator 2)
- RPL26 (ribosomal protein L26)
- RPS29 (ribosomal protein S29)
- RPL34 (ribosomal protein L34)
- KCNMA1 (potassium calcium-activated channel subfamily M alpha 1)
- POTEF (POTE ankyrin domain family member F)
- OXR1 (oxidation resistance 1)
- ERRFI1 (ERBB receptor feedback inhibitor 1)
- PRH1 (proline rich protein HaeIII subfamily 1)
- TPM4 (tropomyosin 4)
- IGFBP3 (insulin like growth factor binding protein 3)
- CRK (CRK proto-oncogene, adaptor protein)
- AEBP2 (AE binding protein 2)
- ZC3HAV1 (zinc finger CCCH-type containing, antiviral 1)
- HMGA1 (high mobility group AT-hook 1)
- ZBTB20 (zinc finger and BTB domain containing 20)
- DUSP6 (dual specificity phosphatase 6)
- RPLP1 (ribosomal protein lateral stalk subunit P1)
- IFITM1 (interferon induced transmembrane protein 1)
- LOC102724023 (glutamine amidotransferase class 1 domain containing 3B)
- BICD1 (BICD cargo adaptor 1)
- SLC25A37 (solute carrier family 25 member 37)
- ARL6IP1 (ARL6 interacting reticulophagy regulator 1)
- ASPH (aspartate beta-hydroxylase)
- CD63 (CD63 molecule)
- SOX5 (SRY-box transcription factor 5)

Set: ERK5-IN-2_SW 900
ERK5-IN-2 perturbation in SW 900 cell line (Tahoe Therapeutics)
